A549 COSTUNOLIDE 100NM 24H
Homo sapiens, Enrichr library Sciplex Drug Perturbation Signatures 2025

Set type: genes differentially expressed after treatment with a drug or compound
Resource: https://jaspar.elixir.no/

Up-regulated or higher (499):
PLOD2, RPL15, TCF12, RBBP7, MAP2K1, OLA1, PKM, DST, CTSB, TMSB10, USP14, LRBA, RTN4, TRAM2, PPP1R12C, CPEB2, PRPF38B, CENPP, ELF3, BCAR3, NBEAL1, RPL27, CLOCK, ADNP, ACLY,
PCLO, PHF3, SQLE, ITGA6, SPTAN1, ZNF518A, DCAF6, PTPRA, GCNT2, AK1, EIF3H, FGD6, ECPAS, RAD23A, ITSN2, CARMIL1, AKR1B1, CWC25, ABCG2, TKT, ATP5F1A, AKR1C2, TMTC2, CLU, WIPF1,
RFK, CHLSN, LRPPRC, USP25, SARS2, SLC22A23, CRTAP, COX5B, KMT5A, NSRP1, TLN1, CDKAL1, GTF2E2, FTH1, SLC35F2, RRBP1, SDC1, RPL35, RALGAPA1, HABP4, SRPK2, TMEM65, PPFIBP1, TOM1L2, CBX1,
SLC39A11, PRRC2C, NUP160, AP2B1, HSP90B1, SNX6, POLA1, VPS13B, VDAC2, TCAF1, FTSJ3, UBTD1, MRPL41, TXNRD1, USP39, UPF2, S100A4, UHRF2, SMC1A, BZW2, ARHGAP11A, COX4I1, VPS29, PTMS, MGST1,
SCD, PDIA6, MBOAT7, HSPA4, HEATR1, EGLN1, ANXA1, BLTP2, CAVIN1, NR2F2, AMBRA1, ARHGAP18, ECE1, BAZ2A, PON2, BTBD1, BSG, PLD5, ARHGAP35, RPS28, HSPD1, EPAS1, RAB10, ALDH1A1, PFN1,
CEMIP2, CALR, KRT18, KRT8, TET2, ABTB3, DHX8, CMTM8, NFXL1, SMG1, KLHL4, AKR1C3, GSTP1, KAT6A, AP1S3, UTP20, BRI3BP, RPLP2, SLC39A7, EZR, AHCTF1, THRAP3, UGDH, LRP6, TFDP2,
USP11, GLRX3, MGLL, EXOSC1, RNF24, EYA4, ADAM10, KIAA1671, CST3, TAF1, CCDC125, RAB33B, TPI1, PDE3A, PHF14, PLEC, RAI14, AHNAK2, YWHAB, GXYLT1, CD151, ZC3H13, RPLP1, KIF20B, UBC,
AKAP13, ARL4C, XRCC5, PRKAR2A, LARGE1, TIAL1, TMED2, GOLGA1, UBE2H, KDELR2, PCYOX1, FTL, ZNF43, NRCAM, ZBTB44, MED13L, UBL3, TM4SF1, CCNY, VSIR, DKC1, COTL1, DNAJC22, AURKA, FGGY,
GLIS3, NUAK2, RPL5, PBX1, MYADM, TBC1D31, WDR12, HMGA1, SPTBN4, ENPP1, MACF1, LEPROTL1, S100A10, TMEM106B, TTC3, SLC2A6, ARPC3, IL15, SLC6A6, STIP1, TUT4, HNRNPD, SSR2, SH3KBP1, TRAM1,
GSE1, SPINT2, FLII, GIGYF2, MYLK, AGO3, UBE2O, CEACAM6, ARHGAP5, RPS6, RAB11FIP2, ANXA2, KPNB1, TMEM184C, ITM2B, MRTFA, LOXL2, RPL31, DESI2, LRP10, EPRS1, CD44, MAML2, WEE1, SMC3,
LYPLA1, IFFO2, SFRP1, HSP90AB1, AKR1B10, NPAT, PPFIA1, PHGDH, TSC22D1, SLC38A1, PDZD8, HSP90AA1, SEPHS1, TK1, MRPS25, HMOX2, KANK1, PUM3, IKBIP, UNKL, TUBB, NME4, ENO1, AP1G1, DHX29,
MAP4K4, FAM169A, CLTCL1, DTYMK, PEBP1, ST8SIA4, GPX2, ILF3, XRN1, MBD5, LDHB, SEC11A, MYCBP2, HACD3, ITGAV, MAP1B, FLOT2, GLE1, ANKS6, FLNB, CAPZA1, ABTB2, SPTBN1, CYBA, RCN1,
COL5A2, PDLIM1, CCDC18, RPS4X, TLK1, SPC25, SLC4A2, GADD45GIP1, CCT7, GALNT10, RPL9, GPHN, BAZ2B, CUEDC1, MGST3, PDCD10, ATP1B1, MAP7, DSG2, CFAP44, ARPC1B, TMED3, BTAF1, PDS5B, NUCKS1,
RPS12, CKAP2, PSMC3, UCHL1, SPAG7, PLCE1, INVS, VAPA, CALM2, TOR1AIP1, ATP2B1, NUMB, SMAD3, TMEM97, NHSL3, COP1, GNAS, MTDH, KLHDC10, CALM1, TMTC3, KIF21A, AFTPH, KRT7, SRP54,
PAQR5, TNFRSF1A, XPO1, EIF4G1, TGFB1, NFE2L2, CHID1, SET, ORAI2, ANXA11, SLC39A14, DDHD2, EIF2AK1, S100A6, ZNF704, COX8A, NACC2, ZC3HAV1, PPP1CB, DCAF7, ABHD2, KMT2C, MYO1B, ZNF407, DNM2,
PPIB, EVI5, FAM174B, SLC7A11, EDN1, DNM3, CD81, S100A11, NDUFC2, CD2AP, EXT1, STT3A, PPP1R9A, MEGF9, PTPRJ, SFT2D2, TOP2A, PIGM, ATE1, CDK6, DAPK3, TPR, HNRNPU, DNA2, UBL4A,
RUVBL2, VEZT, RIPOR1, SNRPB, MRPL48, AP2A2, LDHA, IDH3B, FOXRED2, UQCRC1, TPD52L1, FMN1, PTGES3, PHC3, IGFBP4, VIM, ABCC1, ASAP1, SOCS6, FERRY3, UBR3, ACTR2, LACTB2, NOP58, PTMA,
NRP2, SLC35F6, SERPINE1, PRAG1, SFTPA2, SOCS4, ALDH3A2, NBAS, NIN, LRPAP1, RAB34, RBM47, IGSF11, ZBTB11, PLEKHA5, MRFAP1, OSBPL1A, WDR43, USP15, PALB2, CCNI, KDM2A, TM9SF4, CEP128, EPB41L5,
PCNX4, CDK12, FNBP1L, CIRSR, NUP62CL, RPL18, HACD1, PLA2G4A, KPNA2, HSPBP1, DDX54, IPO9, RBBP6, MBTPS1, SIPA1L3, TXN2, KIF14, XRCC1, GLI2, CTPS2, PTBP3, DDX3X, SRSF3, INTS2, CENPF,
RBM25, KTN1, GOPC, AKR1C1, LHFPL2, DYNC1LI2, CHORDC1, PGRMC1, CLASP2, WWTR1, GAPDH, SCARB2, PLOD1, RAB7A, GPBP1, NCKAP1, LMNA, HELLS, TPX2, OSBPL3, IPO5, CPNE4, HNRNPAB, HARS1

Down-regulated or lower (499):
ABCC3, ABHD17B, ACACB, ACAP2, ACER3, ACTN4, ACVR1, ADAM17, ADGRG6, AFF4, AGAP1, AGO2, AGR2, AHI1, AKAP12, AKAP9, AKR1A1, AKT3, ALDH3B1, ALG8, ANAPC7, ANKIB1, ANKRD26, ANKRD44, APPL2,
ARFGEF2, ARHGAP12, ARHGAP26, ARID4B, ARIH1, ASH1L, ASXL2, ATG7, ATP1B3, ATP8B1, ATP9A, ATRX, ATXN1, ATXN2, AUTS2, B4GALT1, BABAM2, BAIAP2L1, BCAS1, BCAS3, BHLHE40, BICDL1, BLVRA, BLVRB, BMPR1B,
BNIP3L, BRAF, BRAT1, BTG1, CA12, CACNA1D, CACNA2D1, CALU, CANX, CAV1, CCAR1, CCDC57, CCDC91, CCND1, CCNT1, CDC27, CDC42SE2, CDK17, CEP170, CEP89, CFDP1, CHD4, CHD9, CHFR, CHKA,
CLDN2, CLIC1, CLIP1, CLIP4, CMIP, CNOT6, CNTN1, CNTNAP3B, COG5, CORO1C, CPEB3, CRADD, CRIM1, CRK, CRTC3, CSNK2A2, CTBP2, CTCF, CTSD, CUX1, CYB5B, CYP20A1, CYP24A1, DAD1, DCAKD,
DCDC2, DDX56, DENND5A, DENND5B, DHX15, DHX34, DIP2B, DIP2C, DNAAF9, DNAH14, DNMT3A, DOCK5, DPP8, DPYSL2, DRC8, DROSHA, DYRK1A, EFNA5, EFTUD2, EHBP1, EHMT1, EIF3D, EIF5B, ELF2, ELL2,
ELP3, EML4, EPB41L1, EPS8, ERBIN, ERC1, ERCC8, ERGIC1, ERN1, ERRFI1, EVA1C, EXOC4, FAM107B, FAM114A1, FANCC, FASN, FBXL17, FBXO11, FCGBP, FER, FGB, FGG, FHIT, FILIP1, FMNL2,
FN1, FNBP4, FNDC3A, FNDC3B, FOXJ3, FXR1, GALNT15, GAREM1, GARRE1, GBE1, GCLM, GFPT1, GGA1, GLYR1, GMPS, GNAI1, GNPDA1, GNPTAB, GPATCH8, GPCPD1, GPRC5A, GRAMD1A, HDAC4, HDAC8, HDLBP,
HEATR5A, HECTD1, HECTD4, HGSNAT, HIBADH, HIBCH, HIP1, HM13, HNRNPC, HNRNPL, HORMAD1, HP1BP3, IGF1R, IGSF1, IKBKB, IMMP2L, INPP4A, INTS7, ITCH, ITGA3, ITGB5, ITSN1, KANSL1, KAT6B, KDM2B,
KDM6A, KHDC4, KIAA1958, KIF13B, KIF4A, KIFC3, KLHDC4, KLHL23, KMT5B, KYNU, LARS1, LGSN, LIMCH1, LINGO2, LITAF, LNPEP, LPAR1, LPGAT1, LRRC41, LSM14A, LYN, MAD1L1, MAGT1, MAML3, MAP3K14,
MAP3K20, MARK3, MBTD1, MCU, MED13, MED15, MEF2A, MEIS2, METTL16, MIPOL1, MKI67, MLLT3, MLPH, MON2, MORF4L1, MRRF, MSI2, MTCL2, MTUS1, MUC5AC, MUC5B, MYO1E, MYO5C, MYOF, N4BP2L2,
NAA35, NBEA, NCKAP5, NCOA1, NCOA2, NCOA6, NCOR1, NCOR2, NDUFAF6, NEBL, NEMF, NFAT5, NFATC2IP, NFATC3, NFIA, NFIB, NHS, NIPBL, NKTR, NLGN4Y, NMT1, NR2C1, NRAS, NRDC, NRF1,
NRG1, NSMCE2, NT5C2, NTN4, NTRK3, NUP88, OGA, OPHN1, P3H2, PABPC1, PACS1, PAN3, PAPPA, PARD3, PARP4, PATJ, PAWR, PCDH9, PCNX2, PCSK5, PDCD6IP, PDE10A, PDE4D, PDE7A, PDE8A,
PDS5A, PDXDC1, PHF21A, PHIP, PILRA, PIP4K2A, PIP5K1A, PLAAT3, PLAUR, PLD3, PLEKHG2, PLPP1, PMS1, PNISR, POC1B, POU2F1, PPARG, PPIG, PPM1B, PPP1R10, PPP2R5C, PPP4R1, PPP6R3, PRC1, PRELID2,
PRKCSH, PRKD2, PRNP, PROC, PRPF3, PRPF8, PSEN1, PSMD4, PTCD3, PTGES2, PTK2, PTP4A2, PTPN12, PTPN3, PTPRK, PTPRM, R3HDM1, RAB3GAP2, RABEP1, RACK1, RAD51B, RALGPS2, RAP1B, RBCK1, RBM26,
RBM6, RBPMS, RDX, RERE, RGS17, RHPN2, RILPL1, RIN2, RIOK3, RNF115, RNF13, RNF145, RNF170, RNF19A, RNF213, RPAP2, RPL19, RPL3, RPL30, RPL6, RPRD2, RPS11, RPS2, RPS5, RPS6KA3,
RUSC2, SANBR, SBF2, SCAPER, SCARB1, SCN9A, SDCCAG8, SECISBP2L, SEMA4B, SEPTIN6, SERINC5, SETD1A, SH3D19, SHANK2, SHLD1, SHTN1, SKA2, SKIL, SLC12A2, SLC1A5, SLC25A13, SLC25A21, SLF2, SMAD2, SNAP25,
SOS2, SPAG9, SPATS2, SPG11, SPRED2, SREBF1, SRFBP1, SRRM2, SRSF11, SS18L1, SSH1, SSH2, ST3GAL1, ST3GAL2, ST6GAL2, STAG2, STAT1, STIM1, SUGP2, SUZ12, SVIL, SYNRG, SYT1, TAF2, TAMM41,
TANC2, TAPBP, TASOR2, TASP1, TBC1D8, TBL1X, TBL1XR1, TECPR1, TFAP2A, TFPI, THADA, THOC2, THSD4, THSD7A, TMCC1, TNFRSF10B, TNPO1, TNPO3, TNRC6A, TNRC6B, TNS3, TOM1L1, TP53, TP53BP1, TPD52,
TPT1, TRAPPC10, TRAPPC9, TRIM33, TRIO, TRPM7, TSPAN4, TUBGCP5, UBAP2, UBE2E2, UBE2K, UBE2R2, UBE3C, UBR5, UBXN2A, UBXN7, UNK, USP22, USP32, USP34, USP36, USP47, USP53, USP7, USP9X,
VCAN, VMP1, VTI1A, WASL, WDR72, WNK1, WWC1, WWP2, XIAP, XPO6, YWHAZ, YY1AP1, ZBTB20, ZBTB4, ZFAND3, ZFP64, ZFYVE9, ZNF277, ZNF398, ZNF609, ZNF644, ZSCAN5A, ZSWIM5, ZZEF1
